CPC009 VCAP 24H-BRD-K00313977-10.0
Homo sapiens, Enrichr library LINCS L1000 Chem Pert

Set type: genes differentially expressed after treatment with a drug or compound
Resource: https://clue.io/

Up-regulated or higher (70):
APOE CASP6 CYP1A2 COX7A2 BMP3 COL2A1 BLK DHRS12 RPL18 SOX11 APOBEC3G AKT3 CD2AP ESR1 ADAMTS7 CTNNA1 GP9 GNAI3 SLC37A4 PLS1 GADD45A ACTB AICDA IQGAP1 C11orf71
POLG2 CD4 CCDC144A PKP3 NUDCD3 SMC1A BHLHE40 NCK2 KCNK1 CALU PLXDC1 ZNF862 MYLK PPIL2 PLXNA1 GTF2E2 CCNA2 CPSF6 AKT1 ABCA3 CACNB2 HSPA13 CDKN2D CCT8L2 SORBS3
ASMT CDC25B DACT1 DDR2 DYNC1LI2 ARPP19 BMP15 CTSB CCZ1 MLLT11 GPER1 NRF1 PLEKHH3 CALM1 ITPR1 DAG1 ARHGEF3 AGRN DR1 TP53

Down-regulated or lower (106):
SCAND1 STXBP2 ZNF586 CNTN2 BZW1 LRRC41 AMD1 ADRB2 FUT9 CTAGE1 CASP2 SHTN1 HGFAC CASP3 ACSL5 CARHSP1 ICA1 COL4A3 DNAH17 CD244 AGK GAL3ST1 TENT4A CLTCL1 GRM2
EFCAB14 ZMYM2 DVL1 CRACDL JADE2 ARHGAP44 COBLL1 CYP1A1 OSBPL1A CALR ATP2C1 FAM162A SMNDC1 GNA11 DSG2 ARHGAP28 TRAM2 ATOSB CSTF1 ANXA2P3 CNPPD1 HNRNPA3P1 ME2 BATF BMAL1
KANSL1L ERC1 CBFA2T2 DOCK6 LOC644450 APOOL HGF HAUS6 RAB3A GLOD4 DNAJC9 DLGAP4 DICER1 BAHCC1 TOX4 ITGA10 MAPK9 CLTA TPD52L2 FLNB PCLAF AASDHPPT CDK2 BFSP1 NAXD
CACYBP CPOX VIPAS39 ATP5PO CIZ1 AMH GPR137 ITGA2B CPNE6 WDR83OS DLGAP1 EP400 ADAM5 ITGB4 GH1 OLFML2B EXTL1 CDC42EP4 SATB1 GZMA CTTN TNIP1 CRYBB1 UBE3B AFF1
DZIP3 DNAJC4 PSG3 SSTR4 ITCH ADGRE3
